# A549 RESVERATROL 100NM 24H

Organism: Homo sapiens
Source: Enrichr library Sciplex Drug Perturbation Signatures 2025
Set type: genes differentially expressed after treatment with a drug or compound
Resource: https://jaspar.elixir.no/

Up-regulated or higher (500):
AATF, ABHD18, ABI2, ACACA, ACLY, ACO2, ACSL4, ACTG1, ADAMTS10, ADAR, ADD3, AFF1, AFF4, AGPAT3, AGR2, AHI1, AKAP12, AKR1B10, AKR1C2, ALDH1A1, ALDH3A1, ALDH7A1, ANKRD11, ANKRD36C, ANLN,
ANXA11, ANXA2, ANXA4, AP1S3, AP3B1, ARHGAP11B, ARHGAP21, ARHGAP23, ARHGDIA, ARID1B, ARRB1, ASPM, ASXL1, ATAD5, ATP2A2, ATP6AP1, ATP6V1C1, ATRN, ATRX, ATXN1, B4GALT1, BASP1, BCAP31, BCL9L, BMPR2,
BRAF, BRCA1, BRI3BP, BRIP1, BSG, BTBD1, C5, CALR, CALU, CANX, CASK, CATSPERB, CBR1, CBX3, CCAR1, CCDC18, CCDC92, CCT5, CD44, CDC25C, CDC27, CDK12, CEACAM6, CENATAC, CENPA,
CENPE, CENPF, CENPP, CEP128, CEP55, CHCHD10, CLHC1, CLOCK, CLPTM1, COASY, COL4A2, COL4A3, COL4A5, COP1, COX8A, CPSF1, CREBBP, CRTAC1, CSGALNACT1, CTSB, CUEDC1, DCAF17, DCAF5, DCBLD2, DEK,
DGCR8, DHCR7, DHDDS, DIAPH1, DIAPH3, DKK1, DMXL2, DNAJB12, DNAJC5, DNM1L, DNM2, DSPP, DSTN, DUSP16, DYM, DYNC2I1, EEPD1, EFR3B, EFTUD2, EHBP1, EIF3A, EIF3I, EIF4B, EIF5AL1, EIPR1,
ENO1, EPB41L2, EPC1, EPHX1, ERGIC3, EXOSC1, FADS2, FAM114A1, FAM120A, FAM13B, FAM177A1, FANCI, FARP2, FARS2, FAT1, FBXO11, FBXO9, FIGN, FKBP4, FN1, FOXO1, FRYL, FTL, FUS, G6PC3,
GABRB3, GALNT15, GANAB, GAPDH, GARRE1, GART, GATAD2A, GCNT2, GCNT3, GDI2, GLG1, GLMN, GMDS, GNA12, GNAQ, GOLGA4, GOLGB1, GOSR1, GPS1, GPX2, GSK3B, GTF3C4, GTPBP4, GULP1, GXYLT1,
HACD3, HADHA, HECTD1, HMMR, HNRNPC, HSP90AA1, HSP90B1, HSPA1A, HSPA4, HSPA5, HSPA8, HSPB1, HSPH1, HUWE1, IGF2BP3, IPO7, ITGB5, ITSN1, JADE2, KAT6A, KDELR1, KEAP1, KHDC4, KIF13B, KIF2A,
KLHL29, KNTC1, KRT18, KRT7, KRT8, KRT81, KTN1, LAMC1, LAMP1, LARP1, LCOR, LDHA, LETM1, LGALS3BP, LMNB2, LOC112694756, LPP, LRBA, LRP8, LRSAM1, MACO1, MAGT1, MAP2K6, MAP3K9, MAP4,
MAP7, MARK2, MBD4, MBOAT7, MDN1, MED13, MELK, METTL15, MKI67, MLEC, MLLT10, MRC2, MRPL41, MRPS21, MTCL1, MUSK, MYL6, MYLK, MYO10, MYO19, MYO1E, NAE1, NAP1L4, NAT8, NCAPD2,
NCAPG2, NCOR2, NEDD8, NEDD9, NEMP1, NFATC2IP, NHSL1, NIBAN2, NIPSNAP2, NLN, NME1, NOL10, NOP53, NOP56, NOP58, NPAS2, NPTN, NQO1, NRDC, NRIP1, NT5C3A, NTRK3, NUCKS1, NUDCD3, NUDT5,
NUMB, NUP107, NUP88, NUSAP1, OLA1, OS9, OSBPL10, OSBPL1A, OSBPL8, OST4, P4HB, PACS1, PAIP2, PARN, PBK, PBX1, PCBP2, PCM1, PCNX1, PCSK5, PCYOX1, PDE3A, PDE4B, PDIA3, PDIA6,
PDSS2, PDXK, PFN1, PHIP, PHKB, PHPT1, PIAS2, PITRM1, PKM, PLD3, PLEKHA6, PLK2, POLE2, POLK, PPM1G, PPP2R2C, PPP3CA, PPP6R2, PPP6R3, PRDX5, PRKAR1B, PRKCA, PRPF38B, PRPF40A, PRPF8,
PRR11, PRRC2B, PSD3, PSMD7, PSMD8, PTP4A1, PTPN11, PTPN9, PTPRM, PUM1, PYGL, RAB31, RAB3GAP1, RAD51B, RAD52, RAI1, RASAL2, RBL1, RBM28, RBM47, RBM8A, RFFL, RFX7, RGS3, RNF217,
ROCK1, RPL10A, RPL12, RPL26, RPL30, RPL32, RPL35, RPLP1, RPS10, RPS19, RPS21, RPS29, RPS3, RPS4X, RPS5, RPS7, RPS8, RRAS2, RRBP1, RRP7A, RTN3, RTN4, S100A6, SAFB, SAMD4B,
SCCPDH, SCFD2, SEC31A, SEC62, SECISBP2L, SEMA4B, SEMA4G, SENP1, SEPTIN7, SERINC1, SETD2, SETX, SIL1, SLC23A1, SLC35F2, SLC38A1, SLC38A10, SLC38A6, SLC39A6, SLC44A1, SLC45A4, SLC71A2, SLF2, SMARCAD1, SMCHD1,
SMURF1, SMURF2, SNRPB, SNU13, SNX1, SNX17, SP3, SPATS2, SPTBN1, SQSTM1, SRBD1, SRGAP2C, SRP54, ST3GAL1, STAM2, STAT1, STK32B, STXBP1, SUCLG2, SYCP2, SYT1, SYTL2, TACC1, TASOR, TASP1,
TBC1D31, TCF3, TCF7L2, TCIRG1, TET3, TFCP2, TFRC, TGFBR1, TGFBR3, TGIF1, TGOLN2, THADA, THEM6, TK1, TLE1, TLN1, TMEM120B, TMEM41A, TMEM87B, TMOD3, TMSB10, TMTC3, TNFRSF1A, TNKS, TOB1,
TOP2A, TPI1, TPM4, TPR, TPX2, TRAM1, TRAPPC10, TRIM27, TUBGCP5, TUSC3, TUT7, TYSND1, UACA, UBE2E1, UBE2G1, UBE2I, USP15, USP22, USP34, UVRAG, VMP1, VPS72, WAC, WASF2, WDHD1,
WDR43, WDR70, WDR82, WIPF2, WNK1, WWTR1, XRCC1, XRCC5, YAF2, YIF1B, YWHAB, YWHAE, YY1, ZBTB38, ZC3H4, ZCCHC10, ZDHHC17, ZER1, ZFAND3, ZFHX3, ZFP36L1, ZNF207, ZNF518A, ZNF592, ZNF75A

Down-regulated or lower (500):
KHSRP, CMSS1, ANAPC1, UBE2E2, EEIG1, MAST4, SLTM, TTC27, NFATC3, GNB5, ATP5MC2, UNC13A, MAGI2, TANC2, BAIAP2L1, ATG13, PCDH9, FAM107B, CDHR3, TP63, LMNA, VWA8, ETV6, DCAF7, CUX1,
LLGL2, RBM15, LRRK1, MYADM, LURAP1L, ETFA, PAFAH1B1, CSNK1A1, WWC1, ZCCHC7, TAGLN2, PDPR, CYRIB, GLIS3, SMOC1, SDC1, NIPBL, RALGAPA1, BTBD7, FASTKD2, PTPN3, TRIM16, CLIP2, SHLD2, TFDP2,
GLS2, ST6GAL2, CYP24A1, VCAN, ATAD2B, NPEPPS, LGR4, SEMA3C, SELENOF, MAP3K20, CELF1, WDFY3, CLASP2, IGF1R, LARP4B, EML4, PALLD, NEDD4, NTN4, FAF1, TMPRSS4, VPS13B, MSI2, DIP2A, B4GALT5,
AQR, CAMSAP2, CACNA1D, SLC6A6, KLHL8, TAOK3, NFKB1, ASAP1, CLIP1, CA12, SNX27, NCEH1, HERC1, CEP95, VTI1A, FOXRED2, SH3RF1, GOLM2, LSM12, ANKLE2, MYRF, VPS35L, KMT2A, PDE4D, DNMT3A,
TNFRSF10B, CPPED1, JADE1, MAP3K14, NSMAF, PSEN1, USP48, EGFR, HGSNAT, STX8, TRPM7, NSMCE2, NFIB, SOAT1, FOSL2, SLC17A5, COG5, OCIAD1, CPNE8, HECTD4, PKP4, MARF1, GARNL3, FA2H, SFI1,
PITPNC1, OGA, PLAUR, CAB39, ALDH3A2, PUM2, PTEN, ITGB3BP, TTC28, PPHLN1, PER2, RAB11FIP3, RNF145, RPL19, EFNA5, RPL13A, DCUN1D4, ELMO1, PAQR5, SSR3, GDE1, ARB2A, NEO1, ZSWIM6, KANSL1,
SEL1L3, AKAP10, ZMYM2, SMAD2, DIS3L2, TNRC6B, GCLM, FDPS, USP53, RACK1, TBL1X, SIPA1L3, MCU, HIP1, TRNAU1AP, SLC2A3, RBM19, INSR, GTF2I, MMS19, AP2A2, STAT3, MAPKAP1, GPCPD1, KPNA4,
CDK19, PATJ, ATP6V0A1, SPG11, MBD5, SAMD5, CYBA, REEP3, RNPS1, NFIA, ZMYM4, MAST2, PCED1B, ANTXR1, TNFRSF10D, ELOVL6, RICTOR, KANK1, TNPO3, DYNC1I2, ECE1, TMEM248, GNB1, NRG1, ASH1L,
OPHN1, RAB3GAP2, MYO9B, USP8, FLNA, SLC38A9, HSPD1, GPATCH8, TXNRD1, KIAA1958, NECTIN2, HLCS, ILKAP, CDS2, CRLF3, RAB10, CIAO2A, CDR2, GDNF, PARD3, POC1B, SPIRE1, FHIT, GCLC, TNKS2,
ABCC4, MYO9A, SREBF2, ACBD3, ARHGEF28, TCP11L1, ACOD1, CCT2, ATP8B1, CAMK1D, SHLD1, CNTN1, PARD3B, ZNF609, SLC25A13, STAT5B, SSH2, RNF13, SLC25A12, SRSF4, TBC1D8, TGFBR2, PTPRF, SUCO, CCDC91,
DENND4C, CLASP1, KIFC3, SLC25A2, FCGBP, THRAP3, UBAP2, TM9SF4, ADGRG6, TBCK, ZNF326, NRP1, RBFOX3, MAPK6, KIAA0319L, ABL1, CTDSPL2, PRAG1, TM9SF3, GIGYF2, PTPRJ, METAP2, ZNF618, JUP, TLK1,
AAGAB, DOCK1, CSTPP1, LIMD1, ZNF292, FAM219A, PLA2G4A, NCOA3, CMIP, CLIC4, CAMKMT, SEPTIN6, TCF12, USP25, RCC1, SMARCA1, KDM3B, YWHAQ, ADCY9, VPS53, SIAH1, NFE2L2, SNTB2, TNPO1, TMC5,
RIOK3, TNRC6A, AGAP1, SENP6, CADPS2, SERPINE1, SCAI, SLC38A2, ATXN10, SHANK2, AVEN, STK24, TNS3, LDHB, WDR41, SF3B1, PHF21A, RORA, RBBP8, CNTNAP3B, ABCC2, KPNA6, STK38, FOSL1, CHD6,
MYO18A, HKDC1, CCDC14, CP, FTO, CTNNA1, SF3B2, ASXL2, DDX5, DOCK4, ANKRD27, MAP1B, AIFM2, SPPL3, EIF4G1, AOPEP, ZMIZ1, CRK, NUP153, RUSC2, GALNT10, HS2ST1, DPEP2, RHPN2, BMPR1B,
NFAT5, THSD7A, BIRC6, MED13L, VPS13C, NR6A1, ABCG2, TFPI, COBL, ABTB3, GOLPH3L, RPTOR, ACTN4, SMYD3, MFHAS1, ATOSA, CALD1, ERC1, FGD6, FGA, MYO1D, BCL2L1, TSC22D1, NEDD4L, DUSP4,
SRMS, DNAJC11, YWHAG, HSDL2, ERMP1, RBM33, TP53, HP1BP3, BRD3, FMN1, TARS3, UBE2K, SH3PXD2A, BZW1, PCDHB16, MYOF, MAPK1, PDE8A, NUFIP2, CABIN1, OSBPL3, TJP1, TACC2, ENOSF1, RELCH,
R3HDM1, PIGN, ARL15, ROCK2, ACIN1, BNIP3L, RPS6KB1, PSAT1, EXOC6B, FAM168A, SLC25A43, NF1, SPAG9, FOXJ3, KANTR, KLHL22, SMARCC1, PARP4, ITPRIPL2, DAPK1, AK1, SIK3, ZMAT4, TRIM33, ABHD2,
LRRK2, APP, N4BP2L2, INO80, AKT3, NRCAM, PHACTR2, LSM14A, FBXO17, CNOT1, ZNF394, SMC5, AUTS2, ARID2, CDKAL1, THSD4, SNRNP200, CCNJL, LGALS12, SFPQ, SCN9A, GALNT2, CSNK1G1, BCAS1, HELZ,
NHS, RAD18, USPL1, POLR1B, NDUFB10, ABCC3, TENT2, DOCK5, FRMD3, DCAF6, DPM1, TMTC2, EXT2, BRWD3, ERCC6L2, POGZ, ATF7IP2, CNNM1, CCDC88A, RABAC1, EIF4G3, MTUS1, DFFA, LRRFIP1, DNMBP,
MAP3K21, MKLN1, TC2N, HSPBAP1, DNASE1, FBXL17, RPL18A, FNDC3A, RAP1GAP, NUP214, PKN2, ZNF346, MUC5AC, CHD1L, ZBTB20, IL6ST, PPP1R9A, TRIO, PHAX, RNF19A, KIF13A, MAP2K5, LIMCH1, SPECC1, EIF2S3
